# CPC006 PC3 24H-mst- 312-11.1

Organism: Homo sapiens
Source: Enrichr library LINCS L1000 Chem Pert
Set type: genes differentially expressed after treatment with a drug or compound
Resource: https://clue.io/

Up-regulated or higher (245):
COPZ2 HCG4 NPAS1 CAPN10 H4C4 PUDP ARHGEF3 CLN5 NTRK2 DHPS IGKC HSD17B11 REX1BD GABRA6 BTD TCOF1 ITGB3BP FLNA CTSB TKFC QTGAL HEATR1 HSPG2 TBC1D9B FCER1G
AKR1B1 BBX BCL10 GPR22 FSTL3 ARHGEF15 DPM2 CCDC6 TAF4 GAS2 UBE2C CCDC106 TBXA2R CAT GNB2 RRP1B GPR63 HOXD1 DARS1 IL21R HIC2 CD55 DDX28 APEH IL4R
C5 CMAS LMBR1L PTGDR SYK CHKB CLEC11A ANP32A NPAS2 IRF7 CASP6 AZGP1P1 AK2 ATP2C1 EML4 HNRNPAB CXCR3 AKAP13 CPD NOX5 ITPR1 CCL25 TSKU ITCH TMEM97
LDB3 DNAI2 LDLR CDC40 HNF4G NFATC3 ABHD2 ACAN GNAI3 CORIN CDH15 HADHA VWA7 CACNG5 IL22RA1 FOXRED2 ABI2 NOSIP PNMA2 FLJ42627 APOE EEF1A2 ADH5 COLGALT2 CASP1
CACNG4 ZNF512B WASHC3 ABI3BP GMFB CDH6 GOLGA1 CRY2 E2F2 ATG9A CDC14A TSEN2 ASIC2 GRK6 MVB12B GNS FBXL12 P2RY2 DYNLT1 HAGH CRTC3 ARID1A ASRGL1 SIRT3 ST3GAL6
ADM HDC CROCC C11orf71 ESR1 GATA1 OR2B2 AASS CAPZA2 OGG1 CDH3 ACAP1 CHRNA9 ATP1A1 PSTPIP2 ACTG1 HEMK1 ADRA2B CDC25B ATP5F1D VAV3 FLT1 EPOR CCL17 C6orf62
CENPN RAD51C ANKRD17 AKT1 PKP3 ACO2 CCHCR1 ASXL2 ESD EIF2S2 TGFB2 ADIPOR1 ARHGEF6 ADAM17 BAP1 ZC3H7B CBX3 TBC1D1 LOXL3 PWP1 CREB3L1 RAP1GAP ABCF2 PRAMEF11 CTBP1
MPIG6B TM2D3 ANXA4 JPT2 IKBKB CD53 LMAN2L FOSL2 LRRC14 TM9SF2 MTHFD2 SCYL3 CD40 HLF ATP11A APBB1 NOX4 GABRB3 AP2S1 KBTBD2 CERS4 ATXN10 CD244 BRD3OS CUL9
GPC4 DYRK1B DKK3 TANC2 PSMB8 ATF4 MCM3 KIF2C ARHGAP28 CEP72 YME1L1 ADRA2A CEP76 CAV1 MNAT1 CD99 P4HTM CXCR4 COX7C LTBP4 CILP PPIL2 ATP13A1 AP3S2 KIF5C
DCAF11 ANGPT2 WSB1 CDKN2D ASMTL GCLC FSCN1 NUP62 UBQLN2 CENPS ADCY2 SPACA9 KDM4B SPICE1 CCDC25 CYP2R1 IKBKE IVNS1ABP CALU CCL18

Down-regulated or lower (158):
AAGAB, ACAA1, ACKR2, ACOT13, ADCK2, ADGRB3, AHCYL2, ALAD, ANK1, ANKRD27, ANKRD36BP2, APAF1, APOE, ARFIP1, ARHGDIB, ARHGEF10, ARHGEF40, ARMC8, ARMH3, ASB1, ATN1, ATP5MJ, ATP6V0E1, AURKA, AXIN1,
BAD, BTF3P11, BTN3A1, C2CD2, CACNA1G, CALD1, CALM1, CALM3, CALML5, CAMLG, CASP10, CD164, CD24, CD47, CD84, CD86, CDH6, CDK10, CDK3, CDKL5, CENPC, CERS2, CHIC2, CNIH1, COL6A1,
COX7A2, COX7B, CPM, CPNE6, CRYZL1, CUX2, CYP2A7P1, DAXX, DBT, DDX19A, DDX54, DEGS1, DICER1, DNAJB6, DPP6, DSCC1, DSG2, ECEL1, EIF4ENIF1, EIF4G1, ELAVL1, EML3, ENOPH1, EPB41L1, EPHA5,
EXOSC2, FBN1, FBXO11, FERMT2, FGFR2, FLNB, FOXG1, FRAT1, FRAT2, FRMD4B, FXYD6, FZD1, GABRR2, GAD1, GAR1, GAS7, GFI1B, GNAS, GPATCH3, GPRASP3, GRB14, GRK3, GRM4, H2AZ2, HAAO,
HACD3, HIF1A, HMBS, HROB, HSPH1, ID4, IGFALS, IGFBP6, IHH, IKBKB, INAVA, IP6K2, ITGB5, KEAP1, KIAA0753, KYAT3, LMX1B, LPGAT1, LSR, MAMLD1, MAPKAPK2, MELK, NHLRC2, NPRL3, NPY6RP,
NRAS, NRG1, NUP133, OGFOD3, OXCT1, PAICS, PHAF1, PHKG2, PLOD3, PPP2R3C, PRUNE1, PSME2, RAMP2, RASA1, RPA3, RPN1, RUVBL1, SOS2, TFDP1, TMEM160, TOMM34, UFM1, ULK2, ZC2HC1C, ZNF783,
ZNF787, ZNF79, ZNHIT2, ZNHIT3, ZNHIT6, ZSCAN12, ZSCAN16, ZZEF1
